Gene set: Hdac Enhances Mek Uveal GSE127948 2
Species: Homo sapiens
Database: Enrichr library RNAseq Automatic GEO Signatures Human
Study: GSE127948
Set type: genes differentially expressed between conditions of a GEO RNA-seq study

Up-regulated or higher (250):
ABCB5, ABI1, ABL1, ABL2, ABR, AC004057.1, ADD1, AHNAK, ALDH1B1, ANK3, ANKRD44, ANXA2, AP000769.1, AP1S2, ARHGEF37, ARID1B, ARID5B, ATF7, ATP2B4, ATXN1, ATXN3, ATXN7L1, BASP1, BAZ2B, BCAN,
BEST1, BICD1, BMF, BNC2, BNIP3L, C1orf198, CABLES1, CALCOCO1, CAPNS1, CBLB, CD44, CDC42EP4, CDH7, CDK2, CELF2, CHD6, CLIP3, CNTNAP1, CRACD, CRYAB, CTNND1, DCT, DDT, DDX17, DEPP1,
DGKI, DIP2B, DMXL1, DUSP3, DVL3, DYNC1LI2, EDNRB, EFHD1, ELF1, EPAS1, EPB41L4A, EPS15, ERBB3, ERBIN, ERV3-1, ESRP1, ETS1, FAHD2A, FAM53B, FBXO32, FDFT1, FGFR2, FN1, GAB1, GDPD5,
GGA2, GLMP, GNAS, GPNMB, GPR137B, GRB10, HEG1, HELZ, HGSNAT, HIPK2, HLA-A, HLA-B, HMBOX1, HMGCS1, HYCC1, IGSF11, IGSF3, IL16, IRS2, JUN, JUP, KCNAB2, KCNS3, KDM5B, KDM6B,
KLF13, KLF6, KLHL24, LAMB2, LDB1, LGI3, LMNA, LPIN1, LRP1, LRRC39, LRRK1, LYST, LZTS1, MAF, MAMLD1, MAP4K3, MBP, MDK, MED15, MEIS3, MICAL1, MICAL3, MITF, MLIP, MLLT11,
MLPH, MMP14, MT-ATP6, MT-CO1, MT-CO2, MT-CO3, MT-CYB, MT-ND1, MT-ND3, MT-ND4, MT-ND4L, MT-ND5, MTATP6P1, MTND1P23, MTND2P28, MTSS2, MTUS1, MYCBP2, MYO5A, NABP1, NAV2, NCOR2, NFIL3, NNT, NREP,
NT5DC3, OCA2, OGDH, OPTN, OS9, OTX1, P2RX7, PBXIP1, PDCD4, PDZD2, PHACTR1, PKIA, PLBD2, PLEKHG2, PLEKHH1, PLP1, PLXNC1, PMP22, PNRC1, PRICKLE1, PRUNE2, PTPRM, PTTG1IP, QKI, RAB3D,
RAB5B, RAB7A, RDH11, RHOBTB1, RIMBP3C, RTL8C, RTTN, S100A10, SATB1, SCD, SCIN, SELENBP1, SEMA6A, SEPTIN9, SERINC2, SERPINF1, SESN3, SGCD, SH3BGRL3, SIRPA, SLAMF7, SLC11A2, SLC25A44, SLC7A5, SLFN5,
SNAI2, SOCS6, SORBS1, SOX4, SOX9, SPARC, SPP1, ST20, ST6GAL1, STAM, STK32A, STXBP1, SYNE2, TAPBP, TCN2, TFAP2A, TGFBR2, THRA, TIMP2, TLE3, TMEM229B, TP53INP1, TP53INP2, TPP1, TRAK1,
TRAK2, TRIM2, TRIM63, TRPM1, TSC22D1, TSPAN10, TTC28, TTLL7, TUBA1A, TUBB3, TULP3, TWF1, UBE2H, UCP2, VIM, VPS13D, WDFY1, WSB1, YPEL5, ZBED3, ZBTB20, ZKSCAN1, ZMIZ1, ZNF462, ZSCAN30

Down-regulated or lower (250):
ABCE1, ADRA2A, AGO2, ANLN, ANP32B, ASPM, ATAD2, ATP1A1, ATP5F1D, BAG2, BAIAP2L2, BAZ1B, BIRC5, BOP1, BRCA1, CAD, CALM2, CCDC86, CCNB1, CCND1, CCT3, CCT4, CCT5, CDC25B, CDC6,
CDK1, CDK5RAP2, CDT1, CENPF, CENPO, CHCHD2, CHD7, CIT, CKAP2, CKS2, CNBP, COTL1, CSE1L, CTNNB1, CYCS, DDX21, DDX46, DEK, DHFR, DHX9, DNAJA1, DNMT1, DTL, DUSP4, EBNA1BP2,
ECT2, EIF1AX, EIF3A, EIF4A1, EIF4G1, EIF5A, ENO1, ESCO2, ETV4, FBL, FKBP4, FOXM1, GAL, GAPDH, GAS2L3, GNG12, GPI, GPM6B, GPR161, GPX4, GRINA, H1-2, H1-4, H2AC11, H2AC12,
H2AC20, H2AC21, H2AC6, H2BC12, H2BC13, H2BC18, H2BC21, H2BC7, H3C10, H3C2, H4C14, H4C5, HEATR1, HELLS, HK1, HLX, HMGA1, HMGA2, HMGB1, HNRNPA2B1, HNRNPA3, HNRNPD, HNRNPF, HSP90AA1, HSP90AB1,
HSPA8, HSPD1, HSPE1, HSPH1, IARS1, INPP4B, IPO4, IPO5, IPO7, KIF18B, KPNA2, KPNB1, LDHA, LDHB, LMAN1, LRPPRC, MCM3, MCM4, MCM7, MDC1, MFSD12, MIMS2, MKI67, MRPS2, MSH6,
MTHFD1, MYBBP1A, MYBL2, MYC, NACC1, NAP1L1, NCAPD2, NCLN, NEFH, NES, NFE2L2, NOLC1, NOP56, NPM1, NQO1, NR4A1, NR4A3, NSD2, NUCLEOLIN, NUP155, NUP205, NUP210, NUP62, NUSAP1, ODC1,
OTUD4, PA2G4, PABPC1, PAICS, PARP1, PCDH20, PCNA, PDE4B, PEG10, PFN1, PHB1, PHB2, PHLDA1, PLK1, PPP1CC, PPRC1, PRELID1, PRKDC, PRRC2C, PTBP1, PTDSS1, PTGES3, PTMA, PTPRZ1, PTTG1,
RAN, RANBP1, RIF1, RNPS1, RPL17, RPL22L1, RPL27, RPL35, RPL4, RPLP1, RPS10, RPS17, RPS18, RPS21, RPS26, RPS6KA3, RRP1B, RRS1, RSL1D1, SDC1, SERBP1, SF1, SFRP1, SLC16A6, SLC1A5,
SLC25A39, SLC25A5, SLC38A1, SLC39A14, SLC7A1, SMC4, SMS, SNU13, SPRED2, SRM, SRSF7, SSRP1, SVIP, SYNCRIP, SYNE1, SYNM, TAF1D, TCOF1, TEX15, TFRC, TICRR, TKT, TMPO, TOMM40, TOMM5,
TONSL, TOP2A, TPX2, TRIM28, TTLL12, TTYH3, TUBA1B, TUBB, TUBB4B, TUFM, TXNRD1, TYMS, UCHL5, UCK2, UHRF1, VDAC1, VGF, WDR36, WDR43, WFDC1, XPOT, YBX1, YWHAZ, ZC3H13, ZNF121
